Organism: Mus musculus
Source: Enrichr library Microbe Perturbations from GEO
Set type: genes differentially expressed after infection
Resource: http://www.ncbi.nlm.nih.gov/geo/

Up-regulated or higher (396):
Zfas1, Arln, Atp5mj, Hpf1, Pclaf, Speer1m, Sp140l1, A530040E14Rik, Actg1, Akr1a1, Aldoa, Alg8, Anp32e, Anxa2, Apobec3, Atp5f1a, Atp5f1b, Atp5f1e, Atp5if1, Atp5mc3, Bank1, Batf, Baz1a, Bcl11a, Bcl2a1a,
Birc5, Blmh, Blnk, Bmp2k, Bola2, Brix1, Bub1b, Sp140l2, C1qbp, Calm3, Canx, Capg, Capza2, Casp4, Cbx5, Ccna2, Ccnb1, Ccnb2, Cct2, Cct5, Cct7, Cct8, Cd180, Cd22, Cd24a,
Cd38, Cd47, Cd53, Cd74, Cd79b, Cdca8, Cdk2ap1, Cenpe, Cenph, Cenpk, Cfdp1, Cks1b, Cks2, Clspn, Cltc, Cnih4, Cops2, Cops5, Cops6, Cox17, Cox7b, Coxfa4, Cr2, Crbn, Cse1l,
Csnk2b, Ctsh, Cxcr4, Cybb, Cycs, D17H6S56E-5, Dazap2, Dbi, Ddx1, Ddx39a, Denr, Dld, Dut, Dynlt1a, E2f8, Ebf1, Eef1b2, Eif1ax, Eif2ak2, Eif2s1, Eif2s2, Eif2s3x, Eif3i, Eif3m, Emg1,
Eno1, Eprs1, Erh, Ezh2, Fabp5, Fam111a, Fcrl1, Fkbp2, Fn1, Gapdh, Gars1, Gdap10, Gdi2, Gm10069, Gm10481, Gm12070, Gvin2, Gm5177, Gm5523, Gm5643, Hnrnpa1l2-ps2, Gm6682, Gm6981, Gmps, Gpr171,
Gspt1, Gzma, Gzmb, H1f5, H2-Aa, H2-Ab1, H2-DMb2, H2-Eb1, H2-Oa, H2-Ob, H2ac15, H2ac25, H2ac7, H2az1, H2bc13, H2bc7, H4c1, H4c2, H4c3, H4c4, H4c9, Hat1, Hdlbp, Hells, H2ac22,
H2ac23, HIST1H2AP, H2bc23, H2ac19, Hmgb2, Hmgn2, Hmgn5, Hnrnpa1, Hnrnpab, Hnrnpc, Hprt1, Hsbp1, Hsp90aa1, Hsp90ab1, Hsp90b1, Hspa9, Hspd1, Icos, Ifi27l2a, Ifi30, Ifit2, Ifit3, Ifitm3, Igha, Ighv1-72,
Igk-V1, Igkv1-117, Igkv6-23, Ikzf3, Impdh2, Ipo5, Irf7, Isg15, Itga4, Jchain, Kars1, Kif15, Knl1, Kpna2, Lars1, Ldha, Lgals1, Lgmn, Lman1, Lmnb1, Lmo2, LOC433053, Lsm8, Ly6c1, Ly6e,
Ly6a, Ly86, Lyn, Lyz2, Magoh, Manf, Mcm4, Mcm6, Mdh2, Mef2c, Metap2, Mif, Mir682, Mix23, Mki67, Mmadhc, Mns1, Mrpl42, Mrps18c, Mrps33, Mrto4, Ms4a1, Mtdh, Mtpn, Mtrex,
Myo1e, Naa50, Nap1l1, Nasp, Ncapg, Ndufb6, Ndufb7, Ndufc2, Nedd8, Nhp2, Nme1, Nme2, Nop58, Nsd2, Nudc, Nup107, Il4i1b, Oasl2, Pa2g4, Pals2, Pax5, Pcna, Pdia3, Pdia6, Pfkp,
Pgk1, Phb2, Phf5a, Pik3ap1, Plac8, Plaur, Plek, Plk1, Plk4, Pnp2, Pomp, Pou2af1, Ppa1, Ppig, Ppih, Ppp1r7, Prdx1, Prpf40a, Prr11, Psma1, Psma2, Psma3, Psma4, Psma5, Psma6,
Psma7, Psmb4, Psmb6, Psmb7, Psmb9, Psmc1, Psmc3, Psmc5, Psmc6, Psmd1, Psmd12, Psmd14, Psmd6, Ifi213, Ifi209, Ran, Ranbp1, Rars1, Rasgrp3, Rbm3, Rel, Rexo2, Rfwd3, Rnaseh2b, Rnf7,
Rpa3, Rpf2, Rpl10, Rpl11, Rpl13, Rpl14, Rpl23, Rpl4, Rpl41, Rpl6, Rpl7a, Rpn1, Rps10, Rps26, Rps5, Rrbp1, Rrm1, Rrm2, Rrn3, Rtp4, S100a11, S100a4, S100a6, Samhd1, Sap30,
Sar1a, Sars1, Scd1, Sec61g, Sem1, Septin11, Serinc3, Serpinb1a, Skic8, Slc25a3, Slc25a4, Slc25a5, Slc43a3, Slc7a5, Smc2, Smchd1, Smdt1, Smim7, Snrpa1, Snrpd1, Snrpd2, Snrpe, Snu13, Snx2, Snx5,
Speer3, Srsf3, Ssrp1, Stk17b, Stmn1, Stt3a, Syce2, Sypl1, Tacc3, Taf10, Tap1, Tcf4, Tcp1, Timm17a, Timm23, Tipin, Top2a, Tpx2, Trim30a, Trim30d, Trip13, Zbtb8os, Tuba1b, Tuba1c, Tubb5,
Tubb4b, Txn1, Txnl1, Ube2c, Uchl5, Ufsp2, Uhrf1, Uvrag, Vbp1, Vcp, Vdac1, Vdac2, Vim, Wdr43, Xpo1, Xrn2, Ybx3, Ywhae, Zbp1, Zcchc9, Zfp318

Down-regulated or lower (204):
Hapstr1, 5730408K05Rik, AB124611, Acadm, Acbd3, Acp5, Actb, Acyp1, Adgre5, Akap8, Anp32a, Arf3, Arhgap9, Arhgdib, Arhgef1, Arid1a, Arl1, Arl4c, Arrb2, Art2b, Atf7ip, Atp1b1, AY036118, B2m, BC005624,
Bex3, Bnip3l, Bpgm, Btg2, Ccdc25, Ccnd2, Ccr9, Cd2, Cd27, Cd3d, Cd3e, Cd3g, Cd5, Cd52, Cd8a, Cd8b1, Cdkn1b, Chd2, Chd3, Chd4, Chmp2a, Clk1, Cotl1, Cox20, Creb1,
Ctsw, Dapl1, Dgka, Dnaja1, Dnajc8, Eeig1, Egr1, Egr2, Emp3, Erdr1x, Evl, Fbxl14, Frat2, Ftl1, Fxyd5, Fyb1, Fyn, G530012D18Rik, G930009F23Rik, Gabarap, Gm10548, Atp6-ps, Gm15455, Grap2, H2-K1,
Hba-a1, Hbb-b1, Hbb-bt, Hnrnpf, HPVC-PS, Hsd11b1, Igfbp4, Il2rg, Il4ra, Il6st, Itk, Itm2b, Jak1, Jun, Jund, Kbtbd11, Kcnk12, Klf2, Klf7, Kmt2a, Kmt2d, Laptm5, Lasp1, Lat, Lbh,
Lck, Lcp2, Ldb1, Lef1, Leprotl1, Lrrc75b, Lsp1, Ltb, Macf1, Malat1, Max, Mgst2, Mir207, Mir328, Mir346, Mir423, Mir665, Mir703, mt-Co2, Nabp1, Nsa2, Nsmce2, Nxf1, Pdcd4, Pfdn2,
Pfn1, Phf3, Phlda1, Pou3f1, Prkacb, Psg23, Ptprc, Rab8b, Rac2, Rap1a, Rasgrp1, Rbm38, Rbm5, Rela, Rgs10, Rgs2, Rn18s, Rn4.5s, Rn7sk, Rnf169, Snord3b4, Rpl38, Rps14, Rs5-8s1, Rsrc2,
Rsu1, Saraf, Satb1, Scarna17, Scnm1, Sdhaf1, Sdhc, Selenow, Septin1, Serbp1, Serinc4, Shisa5, Slfn1, Smarca2, Smurf2, Snapc5, Snord104, Snord49b, Snord82, Snrnp70, Snrpd3, Snx14, Spop, Spred2, Srsf5,
Ss18, Stk38, Sumo1, Syf2, Tcf7, Trgv6, Tecr, Tesk1, Thy1, Tmem11, Tmem223, Tmem230, Tox, Trp53, Tpt1, Trav12-2, Trav9d-3, Tspan32, Tuba1a, Ube2h, Vasp, Vezf1, Vpreb1a, Vps26b, Wbp2nl,
Wipf1, Xcl1, Zfp36, Zfp768

Gene set: influenza A_mouse_lymph node, 5 days post-infection_GSE57453_microbe:333
Study: GSE57453
